Organism: Homo sapiens
Source: Enrichr library LINCS L1000 Chem Pert
Set type: genes differentially expressed after treatment with a drug or compound
Resource: https://clue.io/

Up-regulated or higher (53):
ACP5 APOC1 ASNS ATF3 BST2 BTG2 CALCA CDKN1A CHAC1 CHI3L1 CLU CRABP1 CREM CXCL2 DDIT4 DUSP1 DUT FKBP11 GAS1 GATM GNAS GPX3 H1-0 H1-2 H2BC5
HERC5 IFI27 IFI6 IFIT1 IGFBP3 IGLJ3 IGLV3-19 IL6 ISG15 ISG20 KAZN KRT7 MAMLD1 MSLN MT1E NEFH NR3C1 NR4A2 PLK2 PMAIP1 PTGS2 RSAD2 SFRP4 SIK1 SLC7A5
SOX9 SST SYNGR3

Down-regulated or lower (64):
- ABCC3 (ATP binding cassette subfamily C member 3)
- ACAT2 (acetyl-CoA acetyltransferase 2)
- APLP2 (amyloid beta precursor like protein 2)
- ASPH (aspartate beta-hydroxylase)
- AURKA (aurora kinase A)
- C6orf62 (chromosome 6 open reading frame 62)
- CA12 (carbonic anhydrase 12)
- CAST (calpastatin)
- CAV1 (caveolin 1)
- CENPE (centromere protein E)
- CRYBG1 (crystallin beta-gamma domain containing 1)
- CYBB (cytochrome b-245 beta chain)
- DAB2 (DAB adaptor protein 2)
- DKK1 (dickkopf Wnt signaling pathway inhibitor 1)
- DPYD (dihydropyrimidine dehydrogenase)
- ENC1 (ectodermal-neural cortex 1)
- EPS8 (EGFR pathway substrate 8, signaling adaptor)
- FCGBP (Fc gamma binding protein)
- FERMT1 (FERM domain containing kindlin 1)
- FHOD3 (formin homology 2 domain containing 3)
- GLIPR1 (GLI pathogenesis related 1)
- HMGA2 (high mobility group AT-hook 2)
- HNMT (histamine N-methyltransferase)
- IDH1 (isocitrate dehydrogenase (NADP(+)) 1)
- INSIG1 (insulin induced gene 1)
- IRS1 (insulin receptor substrate 1)
- KIF14 (kinesin family member 14)
- KIF20A (kinesin family member 20A)
- KIF23 (kinesin family member 23)
- LDLR (low density lipoprotein receptor)
- LPP (LIM domain containing preferred translocation partner in lipoma)
- LTF (lactotransferrin)
- LYZ (lysozyme)
- MAPKAPK3 (MAPK activated protein kinase 3)
- MARCKS (myristoylated alanine rich protein kinase C substrate)
- ME1 (malic enzyme 1)
- MET (MET proto-oncogene, receptor tyrosine kinase)
- MGLL (monoglyceride lipase)
- MLPH (melanophilin)
- MMD (monocyte to macrophage differentiation associated)
- MMP10 (matrix metallopeptidase 10)
- MUC5B (mucin 5B, oligomeric mucus/gel-forming)
- NACC2 (NACC family member 2)
- PFKFB3 (6-phosphofructo-2-kinase/fructose-2,6-biphosphatase 3)
- PKM (pyruvate kinase M1/2)
- PLCB1 (phospholipase C beta 1)
- PRKAR2B (protein kinase cAMP-dependent type II regulatory subunit beta)
- PRKCA (protein kinase C alpha)
- RHOBTB3 (Rho related BTB domain containing 3)
- RPS11 (ribosomal protein S11)
- SCD (stearoyl-CoA desaturase)
- SELENOP (selenoprotein P)
- SERPINA1 (serpin family A member 1)
- SERPINE1 (serpin family E member 1)
- SLC35F2 (solute carrier family 35 member F2)
- SPRED2 (sprouty related EVH1 domain containing 2)
- ST3GAL6 (ST3 beta-galactoside alpha-2,3-sialyltransferase 6)
- TBL1XR1 (TBL1X/Y related 1)
- TCN1 (transcobalamin 1)
- TGFBR2 (transforming growth factor beta receptor 2)
- TMPRSS4 (transmembrane serine protease 4)
- VCAN (versican)
- WNT5A (Wnt family member 5A)
- YWHAB (tyrosine 3-monooxygenase/tryptophan 5-monooxygenase activation protein beta)

Gene list: LJP006 PC3 24H-mitoxantrone-0.37
